Gene list: B2M
Organism: Homo sapiens
Source: Harmonizome dataset CM4AI KOLF21J CRISPRi Gene Perturbation Atlas
Set type: gene perturbation
Association: gene-gene perturbation associations by differential expression of gene A following perturbation of gene B
Measurement: gene expression by RNA-seq
beta-2-microglobulin. This gene encodes a serum protein found in association with the major histocompatibility complex (MHC) class I heavy chain on the surface of nearly all nucleated cells. The protein has a predominantly beta-pleated sheet structure that can form amyloid fibrils in some pathological conditions. The encoded antimicrobial protein displays antibacterial activity in amniotic fluid. A mutation in this gene has been shown to result in hypercatabolic hypoproteinemia.[provided by RefSeq, Aug 2014] (NCBI Entrez Gene Database, 567)

Increased expression (251):
CKM GLRA3 ABCC11 FIMP1 S100A2 NPIPA2 ACTL8 EBF3 WT1 SSTR5 EFCAB9 CXCR5 MYBPC1 PADI4 GOLGA6C CASR ARG1 C3orf80 PTGER1 YJU2B LMX1B TNFRSF13B DUSP13B CLEC6A BTBD19
GPR150 ZFHX3 BMX CMPK2 CD34 GRIN2C CIROZ IRX1 RASSF9 ARL17B NEU4 MUC6 NDST4 OR10A3 PCDHB8 CASP1 CEP295NL FLI1 GOLGA7B UCP1 TUBB8 PCDHGB3 ZBTB48 LYNX1 TMCO5A
ATOH8 TRPC5OS PRDM12 BMP3 MRPL27 GMCL1 HMX3 CRYAA SLC43A3 TREML2 SPRR1B DRP2 C1orf146 NMUR1 MEIKIN DPPA3 NUDT19 GNG13 NPIPA8 NCR2 CSNK2A2IP CPLANE2 GPRASP3 CCN5 CPHXL2
STING1 SQOR MT4 DUSP8 MLN TBC1D3B ATP5MGL H2BC11 TENT5D SPMIP11 SPMIP10 CIMIP2A SPMAP2 PRR20G LIPT2-AS1 NOTCH2NLB NHERF4 SMIM43 SEPTIN12 TREX2 ABCA8 DDX47 P2RY2 TUBB8B SIX1
UPK3A ENPP6 SLC6A2 OR52H1 BSND PLIN1 C1orf87 NXPE1 OR1R1 ASIC4 GPR83 SAMD11 TSPO2 S100P CCR7 ARHGEF38 FCER2 ACTA1 LRP10 ADRB2 RTP3 FOSB KLHL41 WFDC6 SLC6A13
TREH CDH15 FIBIN ENTPD3 PCDHGA2 SHISA8 RRH TIGD3 RNFT1 NOX1 TSPAN32 MAGEB17 CHRFAM7A ALAS2 MBOAT4 GP1BB NACAD RRP7A TXNIP AQP6 IL19 THBD LRRK2 MOS IGIP
REG1A MEPE WNT4 OBSCN SLC17A3 SRD5A2 LRRC26 OR52N2 TMPPE MRPS9 VAV1 EGR2 PTPN22 PRH2 LY96 EXT2 ARL13A CRYBA1 LRRC3 AGAP2 NTN5 ITGAD RUFY4 POU3F2 GALNT5
SCIN CYP2J2 RBP4 WFDC10A CD22 BANF2 AQP1 ICAM2 PIK3R6 TICAM1 CLCNKA IL17B DUOXA1 SYTL4 IL37 COL22A1 KIF12 SLC22A9 ACKR2 MAEL GPAT2 NRGN FAM9B ASCL1 C5orf46
EPO PSORS1C1 IL33 CMPK1 ZNF804A POTEJ SYTL3 PTX3 BNC1 IQSEC1 CCDC40 NDUFB8 EGLN2 ADAM29 DPYSL5 POMGNT1 SLC25A29 ATR DEGS1 RSRC1 TLE6 CENPF UTP4 ARL4C NEMP2
PISD GTF2I MAFG MTMR3 SLC8B1 TNIP1 PPM1A TRIM23 CHCHD7 PDE9A RASSF4 PKHD1 SMYD3 CAV2 ACTA2 VWDE PRKCB LMO3 BPTF TINCR SLC50A1 CRACD IGSF9B ZNRF3 AHSP
MACF1

Decreased expression (123):
- VAPB (VAMP associated protein B and C)
- CSRP1 (cysteine and glycine rich protein 1)
- SCUBE3 (signal peptide, CUB domain and EGF like domain containing 3)
- KCNJ2 (potassium inwardly rectifying channel subfamily J member 2)
- FASTKD3 (FASTK mitochondrial RNA regulator 3)
- CPA6 (carboxypeptidase A6)
- VSTM2L (V-set and transmembrane domain containing 2 like)
- MON2 (MON2 regulator of endosome-to-Golgi trafficking)
- SLC10A3 (solute carrier family 10 member 3)
- EOLA1 (endothelium and lymphocyte associated ASCH domain 1)
- B2M (beta-2-microglobulin)
- H3C4 (H3 clustered histone 4)
- MARVELD3 (MARVEL domain containing 3)
- GEM (GTP binding protein overexpressed in skeletal muscle)
- EXO1 (exonuclease 1)
- SPOCK2 (SPARC (osteonectin), cwcv and kazal like domains proteoglycan 2)
- GPR162 (G protein-coupled receptor 162)
- HSD3B7 (hydroxy-delta-5-steroid dehydrogenase, 3 beta- and steroid delta-isomerase 7)
- NAGS (N-acetylglutamate synthase)
- ABCG4 (ATP binding cassette subfamily G member 4)
- FOXB1 (forkhead box B1)
- OXCT1 (3-oxoacid CoA-transferase 1)
- OLFM3 (olfactomedin 3)
- SERTM1 (serine rich and transmembrane domain containing 1)
- NRSN2 (neurensin 2)
- GDAP1L1 (ganglioside induced differentiation associated protein 1 like 1)
- PCDHA3 (protocadherin alpha 3)
- GDA (guanine deaminase)
- MTNAP1 (mitochondrial nucleoid associated protein 1)
- DEUP1 (deuterosome assembly protein 1)
- MTARC1 (mitochondrial amidoxime reducing component 1)
- ST6GALNAC2 (ST6 N-acetylgalactosaminide alpha-2,6-sialyltransferase 2)
- SATB1 (SATB homeobox 1)
- SPMIP4 (sperm microtubule inner protein 4)
- TMPRSS4 (transmembrane serine protease 4)
- GPR135 (G protein-coupled receptor 135)
- NHLRC3 (NHL repeat containing 3)
- FAM178B (family with sequence similarity 178 member B)
- THPO (thrombopoietin)
- INO80B (INO80 complex subunit B)
- KIZ (kizuna centrosomal protein)
- COX6B1 (cytochrome c oxidase subunit 6B1)
- MPIG6B (megakaryocyte and platelet inhibitory receptor G6b)
- C5orf58 (chromosome 5 open reading frame 58)
- TFPI (tissue factor pathway inhibitor)
- MAP3K4-AS1 (MAP3K4 antisense RNA 1)
- POPDC3 (popeye domain cAMP effector 3)
- PRKDC (protein kinase, DNA-activated, catalytic subunit)
- PLA2G2A (phospholipase A2 group IIA)
- CYFIP2 (cytoplasmic FMR1 interacting protein 2)
- TRIM9 (tripartite motif containing 9)
- NAP1L1 (nucleosome assembly protein 1 like 1)
- PFN2 (profilin 2)
- RBPJL (recombination signal binding protein for immunoglobulin kappa J region like)
- SCNN1D (sodium channel epithelial 1 subunit delta)
- HERC1 (HECT and RLD domain containing E3 ubiquitin protein ligase family member 1)
- PRSS53 (serine protease 53)
- VMAC (vimentin type intermediate filament associated coiled-coil protein)
- CDH10 (cadherin 10)
- MT1A (metallothionein 1A)
- MSANTD1 (Myb/SANT DNA binding domain containing 1)
- ZPBP (zona pellucida binding protein)
- MTRR (5-methyltetrahydrofolate-homocysteine methyltransferase reductase)
- ITLN2 (intelectin 2)
- MAGT1 (magnesium transporter 1)
- ERCC6L (ERCC excision repair 6 like DNA helicase)
- KCNH6 (potassium voltage-gated channel subfamily H member 6)
- TEX11 (testis expressed 11)
- CCZ1B (CCZ1B vacuolar protein trafficking and biogenesis associated)
- ATP10A (ATPase phospholipid transporting 10A (putative))
- F10 (coagulation factor X)
- FRMD8 (FERM domain containing 8)
- WDR72 (WD repeat domain 72)
- QRFPR (pyroglutamylated RFamide peptide receptor)
- SIK1 (salt inducible kinase 1)
- PCDHA4 (protocadherin alpha 4)
- NAA80 (N-alpha-acetyltransferase 80, NatH catalytic subunit)
- ARL14EP (ARF like GTPase 14 effector protein)
- SNRNP70 (small nuclear ribonucleoprotein U1 subunit 70)
- NOMO2 (NODAL modulator 2)
- GNAS (GNAS complex locus)
- HGS (hepatocyte growth factor-regulated tyrosine kinase substrate)
- TMEM126B (transmembrane protein 126B)
- CRIPTO3 (cripto, EGF-CFC family member 3)
- EDNRA (endothelin receptor type A)
- GEMIN8 (gem nuclear organelle associated protein 8)
- SRP72 (signal recognition particle 72)
- TRDMT1 (tRNA aspartic acid methyltransferase 1)
- SHISAL2B (shisa like 2B)
- FBXO44 (F-box protein 44)
- DCLRE1C (DNA cross-link repair 1C)
- KLHL14 (kelch like family member 14)
- FZD8 (frizzled class receptor 8)
- PTPRB (protein tyrosine phosphatase receptor type B)
- DDX1 (DEAD-box helicase 1)
- AKIRIN2 (akirin 2)
- PDLIM5 (PDZ and LIM domain 5)
- CCDC85A (coiled-coil domain containing 85A)
- SLC7A7 (solute carrier family 7 member 7)
- RNF34 (ring finger protein 34)
- ALG2 (ALG2 alpha-1,3/1,6-mannosyltransferase)
- CD200 (CD200 molecule)
- MTLN (mitoregulin)
- PRSS35 (serine protease 35)
- ATAD3C (ATPase family AAA domain containing 3C)
- TMEM179 (transmembrane protein 179)
- DYRK2 (dual specificity tyrosine phosphorylation regulated kinase 2)
- AIG1 (androgen induced 1)
- DMRTA1 (DMRT like family A1)
- ATPAF2 (ATP synthase mitochondrial F1 complex assembly factor 2)
- TMSB15A (thymosin beta 15A)
- ABLIM2 (actin binding LIM protein family member 2)
- ARTN (artemin)
- MOCS3 (molybdenum cofactor synthesis 3)
- THSD7A (thrombospondin type 1 domain containing 7A)
- POLD3 (DNA polymerase delta 3, accessory subunit)
- COX7A2 (cytochrome c oxidase subunit 7A2)
- CEBPG (CCAAT enhancer binding protein gamma)
- MXD3 (MAX dimerization protein 3)
- SCARB1 (scavenger receptor class B member 1)
- CCDC47 (coiled-coil domain containing 47)
- DHX29 (DExH-box helicase 29)
- ZNF578 (zinc finger protein 578)
